Organism: Homo sapiens
Source: Enrichr library LINCS L1000 Chem Pert
Set type: genes differentially expressed after treatment with a drug or compound
Resource: https://clue.io/

Up-regulated or higher (41):
- DTX3 (deltex E3 ubiquitin ligase 3)
- SHTN1 (shootin 1)
- ADD3 (adducin 3)
- CHMP4A (charged multivesicular body protein 4A)
- NPAS2 (neuronal PAS domain protein 2)
- MAPRE3 (microtubule associated protein RP/EB family member 3)
- ALDH3A2 (aldehyde dehydrogenase 3 family member A2)
- CDH17 (cadherin 17)
- IRF5 (interferon regulatory factor 5)
- SPIDR (scaffold protein involved in DNA repair)
- CEP290 (centrosomal protein 290)
- CEP57 (centrosomal protein 57)
- ABHD4 (abhydrolase domain containing 4, N-acyl phospholipase B)
- CLCNKB (chloride voltage-gated channel Kb)
- TLE6 (TLE family member 6, subcortical maternal complex member)
- BRD3OS (BRD3 opposite strand)
- LMX1B (LIM homeobox transcription factor 1 beta)
- GUF1 (GTP binding elongation factor GUF1)
- CYP2R1 (cytochrome P450 family 2 subfamily R member 1)
- TM4SF1 (transmembrane 4 L six family member 1)
- BICD2 (BICD cargo adaptor 2)
- ARMC8 (armadillo repeat containing 8)
- HSPG2 (heparan sulfate proteoglycan 2)
- REEP4 (receptor accessory protein 4)
- DUT (deoxyuridine triphosphatase)
- ANK2 (ankyrin 2)
- PPP2R5D (protein phosphatase 2 regulatory subunit B'delta)
- KPNA6 (karyopherin subunit alpha 6)
- ITGA2B (integrin subunit alpha 2b)
- CTRB2 (chymotrypsinogen B2)
- SIGLEC8 (sialic acid binding Ig like lectin 8)
- NPTN (neuroplastin)
- TAF6 (TATA-box binding protein associated factor 6)
- KDSR (3-ketodihydrosphingosine reductase)
- SPICE1 (spindle and centriole associated protein 1)
- C1orf54 (chromosome 1 open reading frame 54)
- ASPN (asporin)
- CAD (carbamoyl-phosphate synthetase 2, aspartate transcarbamylase, and dihydroorotase)
- CDT1 (chromatin licensing and DNA replication factor 1)
- CCND1 (cyclin D1)
- FAM131B (family with sequence similarity 131 member B)

Down-regulated or lower (70):
GTF2E2 CD7 NALF2 GNRHR ATG4A SRC IFT122 TSC22D3 DKC1 EPS8L2 RNMT DNAJC22 AURKA AGAP2 TBL1Y ATF4 P2RY14 CIAPIN1 BMP1 CPNE6 COPZ2 ARHGAP33 CNTNAP1 ADO CCKBR
C19orf53 EEF1D RBCK1 NFATC4 MAPKAPK5 CYB561D2 STK10 DYNC2LI1 RARB HLA-DMA POP4 CYP1A1 AGRN EVC LINC01565 ESRRA CCDC25 NUP133 PNLIPRP2 PAGR1 CDC14B CCL8 ABCC1 CMA1 P2RY2
CIB2 ILK JMJD7 BCLAF1 COL19A1 C1QBP ZMYM2 ALAS1 IDH3A DLG3 DLK2 ADA CREBBP ITGB3 DLG4 HBB CLEC4A ITGAE H4C4 CACNG4

Set: CPC018 SKB 24H-rottlerin-10.0
